Set: CRCGN014_HEPG2_24H:B09
Species: Homo sapiens
Database: Harmonizome dataset Carcinogenome Chemical Perturbation Carcinogenicity Signatures
Description: 3-chloro-p-toluidine 40.4 um perturbation at 24 h in HEPG2 (Carcinogenome)
Set type: small molecule perturbation
Association: gene-small molecule perturbation associations by differential expression of gene following small molecule perturbation
Measurement: gene expression by L1000 assay

Increased expression (28):
- UBQLN2 (ubiquilin 2)
- MAP7 (microtubule associated protein 7)
- MYLK (myosin light chain kinase)
- ADGRE5 (adhesion G protein-coupled receptor E5)
- RELB (RELB proto-oncogene, NF-kB subunit)
- AMDHD2 (amidohydrolase domain containing 2)
- ATP11B (ATPase phospholipid transporting 11B (putative))
- TIAM1 (TIAM Rac1 associated GEF 1)
- ABHD6 (abhydrolase domain containing 6, acylglycerol lipase)
- CHMP6 (charged multivesicular body protein 6)
- PLSCR1 (phospholipid scramblase 1)
- KDM5A (lysine demethylase 5A)
- IDE (insulin degrading enzyme)
- PPARG (peroxisome proliferator activated receptor gamma)
- BZW2 (basic leucine zipper and W2 domains 2)
- NFATC4 (nuclear factor of activated T cells 4)
- NOL3 (nucleolar protein 3)
- DYNLT3 (dynein light chain Tctex-type 3)
- GSTZ1 (glutathione S-transferase zeta 1)
- CHEK2 (checkpoint kinase 2)
- CHN1 (chimerin 1)
- IKBKE (inhibitor of nuclear factor kappa B kinase subunit epsilon)
- KAT6A (lysine acetyltransferase 6A)
- TBPL1 (TATA-box binding protein like 1)
- KLHDC2 (kelch domain containing 2)
- MKNK1 (MAPK interacting serine/threonine kinase 1)
- NOTCH1 (notch receptor 1)
- SFT2D2 (SFT2 domain containing 2)

Decreased expression (19):
TLR4, ITFG1, HACD3, KDM3A, VAT1, LDHD, TUBB6, CAB39, CDC20, PYCR1, ADI1, IARS2, NVL, MAPK13, TLCD3A, OXA1L, ITGB1BP1, CCNB2, ASB8
